# CPC009 HA1E 6H-BRD-K52321331-10.0

Organism: Homo sapiens
Source: Enrichr library LINCS L1000 Chem Pert
Set type: genes differentially expressed after treatment with a drug or compound
Resource: https://clue.io/

Up-regulated or higher (84):
CPN2, MCM3, WASHC3, ADCK2, ZNRF4, YME1L1, AFF1, ACVR1, PMAIP1, APEH, RFX5, POLD4, HNRNPAB, CYP4A11, TLCD3A, CASC3, ARHGAP19, ANXA4, NR0B2, SMNDC1, BUB1, ZZEF1, C19orf53, ZP2, CDH10,
AKR1B1, CCR9, ZNF839, RRP1B, ANK2, B3GALT1, REX1BD, APOC4, ADSS2, ATG3, NKAPD1, PTK2B, MAPKBP1, PLS1, ALOX5AP, ARHGAP22, FLJ42627, SLC27A3, OLFML2B, PLCE1, BIRC2, ABCA4, GPX3, BMP10, EZH2,
FBXO9, NPM1, RHOV, ZNHIT1, DCK, SYNGR3, CACNB1, SIRT3, ZNF93, LSM14A, RENBP, JPT2, FAIM, IGFBP1, ZRSR2, DAP, APOO, POLR1HASP, CEP76, CLDN15, NEDD4L, ADCY2, CRHR1, ZZZ3, CCDC144A,
ADH5, APC2, ZNF84, CPD, GTF2H3, GRN, ZC3H7B, AASS, UBE2C

Down-regulated or lower (60):
- HUNK (hormonally up-regulated Neu-associated kinase)
- HMOX1 (heme oxygenase 1)
- ZNHIT6 (zinc finger HIT-type containing 6)
- CCNC (cyclin C)
- CARMIL1 (capping protein regulator and myosin 1 linker 1)
- GPRASP3 (G protein-coupled receptor associated sorting protein family member 3)
- ZNF787 (zinc finger protein 787)
- ATP2B2 (ATPase plasma membrane Ca2+ transporting 2)
- ZSCAN5A (zinc finger and SCAN domain containing 5A)
- DAXX (death domain associated protein)
- LBP (lipopolysaccharide binding protein)
- CDC14B (cell division cycle 14B)
- ZNHIT2 (zinc finger HIT-type containing 2)
- EIF5A (eukaryotic translation initiation factor 5A)
- KCNA2 (potassium voltage-gated channel subfamily A member 2)
- ZNF783 (zinc finger protein 783)
- ZWINT (ZW10 interacting kinetochore protein)
- CAPNS1 (calpain small subunit 1)
- HLA-DRA (major histocompatibility complex, class II, DR alpha)
- OXA1L (OXA1L mitochondrial inner membrane insertase)
- CLEC7A (C-type lectin domain containing 7A)
- ANXA2P2 (annexin A2 pseudogene 2)
- ANXA2P1 (annexin A2 pseudogene 1)
- PHC1 (polyhomeotic homolog 1)
- LEPR (leptin receptor)
- PPIG (peptidylprolyl isomerase G)
- SLC38A7 (solute carrier family 38 member 7)
- NR2E3 (nuclear receptor subfamily 2 group E member 3)
- RECK (reversion inducing cysteine rich protein with kazal motifs)
- GABBR2 (gamma-aminobutyric acid type B receptor subunit 2)
- BTG3 (BTG anti-proliferation factor 3)
- MAPKAPK2 (MAPK activated protein kinase 2)
- PAH (phenylalanine hydroxylase)
- ZSCAN18 (zinc finger and SCAN domain containing 18)
- ANK1 (ankyrin 1)
- ZNF79 (zinc finger protein 79)
- ZSWIM1 (zinc finger SWIM-type containing 1)
- DTNA (dystrobrevin alpha)
- ZWILCH (zwilch kinetochore protein)
- AAK1 (AP2 associated kinase 1)
- TP53BP1 (tumor protein p53 binding protein 1)
- CAPRIN1 (cell cycle associated protein 1)
- LINC00472 (long independently transcribed non-coding RNA 472)
- PSMD9 (proteasome 26S subunit, non-ATPase 9)
- GRIN1 (glutamate ionotropic receptor NMDA type subunit 1)
- ZXDC (ZXD family zinc finger C)
- ANAPC5 (anaphase promoting complex subunit 5)
- ZNHIT3 (zinc finger HIT-type containing 3)
- ENPP1 (ectonucleotide pyrophosphatase/phosphodiesterase 1)
- HUS1 (HUS1 checkpoint clamp component)
- YRDC (yrdC N6-threonylcarbamoyltransferase domain containing)
- NDUFAF7 (NADH:ubiquinone oxidoreductase complex assembly factor 7)
- EIF4B (eukaryotic translation initiation factor 4B)
- DDX3X (DEAD-box helicase 3 X-linked)
- APMAP (adipocyte plasma membrane associated protein)
- TMEM230 (transmembrane protein 230)
- DNTTIP2 (deoxynucleotidyltransferase terminal interacting protein 2)
- ATP2C1 (ATPase secretory pathway Ca2+ transporting 1)
- ZSCAN2 (zinc finger and SCAN domain containing 2)
- RPA1 (replication protein A1)
